AB-86-GB42_1uM
Homo sapiens, Harmonizome dataset NIBR DRUG-seq U2OS MoA Box Gene Expression Profiles

Dose=1uM, 3-(3-(2-(4-Fluorophenyl)pyridin-4-yl)imidazo[1,2-a]pyridin-7-yl)-N-methylbenzamide, ALK5 inhibitor targeting TGFBR1 (Novartis, 68487333)

Link: https://pubchem.ncbi.nlm.nih.gov/compound/68487333
Set type: drug perturbation
Association: gene-drug perturbation associations by differential expression of gene following drug perturbation
Measurement: gene expression by RNA-seq

Increased expression (3):
CDPF1, CITED2, LGALS3BP

Decreased expression (9):
CLPTM1L, PMEPA1, TPM1, SERPINE1, HPS4, MAK16, GADD45B, PDXK, MLF1
